Set: ciprofloxacin pseudomonas aeruginosa pao1; pseudomonas aeruginosa gpl84 gse8953 chdir
Species: Homo sapiens
Database: Enrichr library Drug Perturbations from GEO 2014
Study: GSE8953
Set type: genes differentially expressed after treatment with a drug or compound
Resource: http://www.ncbi.nlm.nih.gov/geo/

Up-regulated or higher (1):
PA0621

Down-regulated or lower (25):
- PHZC2
- PA5285
- GCVP2
- RHLB
- ATPF
- PA2033
- PHZB1
- PA1592
- PVDA
- PVDH
- OSME
- PHZG2
- RHLR
- CHIC
- PA4141
- LASB
- PIV
- APRD
- PUTA
- LASA
- PA1245
- PA0122
- PA4220
- PA4570
- PA2381
